# LJP005 A375 24H-SB590885-0.37

Organism: Homo sapiens
Source: Enrichr library LINCS L1000 Chem Pert
Set type: genes differentially expressed after treatment with a drug or compound
Resource: https://clue.io/

Up-regulated or higher (163):
SLC67A1, GJA1, CES2, JUP, MTSS1, CRYAB, SELENBP1, METRN, AQP1, RHOB, TOX, F11R, PLEKHA5, SLC6A8, RETREG1, BNC2, FAXDC2, CD74, CA12, SLC39A6, HLA-DPA1, KRT19, ISG15, MUC1, MVP,
PPIC, TRIM2, IFI6, QPRT, ASPN, HLA-DRA, FGFR3, WNT5A, BCL6, AHNAK2, PDGFD, IFITM1, ZNF91, ORAI3, H1-2, DHCR24, MAGED2, MINDY1, NSG1, ADIRF, OSR2, HPGD, PYCARD, ST6GALNAC2, JUN,
GSN, PAM, NHERF1, DECR1, TCF25, HLA-DMA, CCN3, NUPR1, RABAC1, TP63, VCAM1, PLAAT4, MEF2C, PIK3R1, H2AC6, EPHA3, GPNMB, ECM1, EFNA1, SULT1A2, C1RL, GLUL, ATF3, COL21A1, OBSL1,
ERBB2, PRSS23, ABLIM1, TPP1, MATN2, SH3BGRL, TYROBP, SERPINB3, TRIM22, TNFSF10, PIK3IP1, KLHL24, RARRES2, C1S, SPON2, GPM6B, PCP4, IRF9, PIR, IGFBP5, ACKR3, TTC39A, KRT13, H2BC5, LOC100272216,
PBXIP1, C1R, YPEL5, EPS8, HLA-E, NOL3, VCAN, MN1, FCGBP, ADCY9, AHNAK, TSPAN31, MAOA, OSBPL9, SALL2, NR3C1, CTSA, DDX17, PRUNE2, SAT1, PRDX2, CLCA4, HOOK2, SULT1A1, DDX60,
LIMK2, EPHX1, RSRP1, ISYNA1, CITED2, ABCC5, THBS2, TOX3, BST2, SULF1, TMEM47, SELENOP, BLVRB, HCFC1R1, ANXA4, SLC2A10, TAX1BP3, CDKN1B, HLA-DRB1, CFD, PTN, NEAT1, SYNE2, UCP2, TM7SF2,
SOX2, NEU1, SERPINF1, GBP2, LTBP3, MAF, IFI35, CYFIP2, SCUBE2, SCNN1A, FOLR1, ANXA9, CPQ

Down-regulated or lower (133):
ALDH1A3, AMD1, ANP32E, ANXA3, ATAD2, AURKA, AURKB, BIRC5, BOP1, BRCA1, CBFB, CCL19, CCNA2, CCNF, CD24, CDC25A, CDC45, CDC6, CDCA4, CDK1, CEMIP2, CENPU, CHST11, COL4A2, CSGALNACT1,
CTPS1, CTSG, CXCL13, DBF4, DCK, DDX21, DKC1, DKK1, DTL, DUSP4, DUSP5, DUSP6, EIF4E, EIF4EBP1, ELK3, ENC1, EPHA2, ETV1, ETV4, EXO1, FABP5, FEN1, FKBP11, FOSL1, FOXM1,
FXYD5, GAL, GALNT14, GALNT3, GINS2, GNAS, GPRC5A, GTSE1, HJURP, HMGA1, HMGA2, HMGB2, HNRNPAB, HSPH1, IER3, IGFBP3, INHBA, ITGB5, KIF11, KIF14, KRT18, KRT7, LAMC2, LIF, LMNB2,
LTF, MCM10, MCM2, MCM3, MCM4, MCM5, MCM7, MELK, MKI67, MTHFD2, MYBL1, MYBL2, NET1, NIPA2, NOLC1, PAICS, PBK, PFDN2, PFKP, PGC, PHLDA2, PMAIP1, PNP, POLE2, POLR1G,
PPAT, PPRC1, RAD51, RFC2, RGS2, RRM2, RRS1, SFRP1, SHCBP1, SLC20A1, SLC25A15, SLCO4A1, SMURF2, SOX9, SPRY2, SPRY4, SRGN, SRSF7, STX1A, TCL1A, TGM2, TLR4, TM4SF1, TPX2, TRIP13,
TSPAN8, TYMS, UBE2C, UBE2S, UCK2, YKT6, YRDC, ZWINT
